CPC006 HA1E 6H-abt-751-10.0
Homo sapiens, Enrichr library LINCS L1000 Chem Pert

Set type: genes differentially expressed after treatment with a drug or compound
Resource: https://clue.io/

Up-regulated or higher (44):
HNRNPH2, LSM14A, CHMP1B, CEP85, ATP5F1D, CAV1, HTR5A, NFIB, AHR, CNPY2, CRYGB, IKBKE, AMPH, TSKU, CDK17, IKBKB, ADAMTS8, CCDC25, ZNF10, TAFAZZIN, HNRNPAB, ALDH6A1, ITGB3BP, CEP76, SMNDC1,
MARS1, GPR63, KCTD5, RGS2, BRD4, ZNF768, ITPR1, CETN2, CDH6, DCTN5, SYK, UBE2C, BRD3OS, CARMIL1, REX1BD, ZNF443, INO80B, AKR1B1, GTSE1

Down-regulated or lower (24):
BABAM2, ABCE1, RECK, ODAD2, MAPKAPK2, PTPRF, B9D2, IGFBP1, LILRB3, APRT, FAM120A, CACNA1I, ARTN, GTF2E2, COMT, TP53BP1, GRAMD1C, ATP8A1, SPAG7, TMEM267, CSGALNACT2, APIP, TCF12, KRT16
